Set: BRD-A45498368_WYE-125132_BT20_24_h_0.37_um
Species: Homo sapiens
Database: Harmonizome dataset LINCS L1000 CMAP Signatures of Differentially Expressed Genes for Small Molecules
Set type: small molecule perturbation
Association: gene-small molecule associations by differential expression of gene following small molecule perturbation
Measurement: gene expression by L1000 assay

Increased expression (93):
ANG, ANKRA2, PPBP, DUSP5, H2AC25, BTG1, GRN, RBM47, TBC1D15, TSPAN4, RAB31, AHNAK2, ITPR2, CXCL3, MT1H, ZNF185, GCC2, C1orf115, CDKN1B, MAFF, SOX4, HMOX1, DDAH2, DNAJB2, SRGN,
SQSTM1, KDM3A, GPM6B, CCN2, LXN, KDM5B, IFI27, MT1F, CITED2, TBX3, CTSB, ESR1, TIMP2, IGF1R, TGIF1, MMP14, IRS2, SCGB2A1, CYTH1, SYT1, FN1, ST6GAL1, ARG1, NPC1, DSP,
PGGHG, VNN1, MT1G, RND3, HBP1, SLC67A1, EFNA1, LDLR, SAT1, NEAT1, GAS6, BCL2A1, TANK, LGALS3, MAGED2, RTN2, ERBB3, TNFSF10, MTUS1, CFLAR, LINC00342, CHI3L1, KLHDC2, RNASE4, P2RX4,
CDK19, SERPINB9, MT1HL1, DEPP1, GPR137B, 1060P11.3, HECA, HSPA1A, FCGBP, SELENOP, ANK3, CD46, PDE4B, CLU, GJA1, CEACAM6, CD55, GRB7

Decreased expression (87):
- GGCT (gamma-glutamylcyclotransferase)
- PPP1R3C (protein phosphatase 1 regulatory subunit 3C)
- ADI1 (acireductone dioxygenase 1)
- CYP1B1 (cytochrome P450 family 1 subfamily B member 1)
- FHL1 (four and a half LIM domains 1)
- FAM216A (family with sequence similarity 216 member A)
- TFAP2B (transcription factor AP-2 beta)
- TGFA (transforming growth factor alpha)
- RANBP1 (RAN binding protein 1)
- MCM10 (minichromosome maintenance 10 replication initiation factor)
- ZWINT (ZW10 interacting kinetochore protein)
- SNRNP25 (small nuclear ribonucleoprotein U11/U12 subunit 25)
- PFN2 (profilin 2)
- RTN1 (reticulon 1)
- KRT13 (keratin 13)
- PCP4 (Purkinje cell protein 4)
- NME1 (NME/NM23 nucleoside diphosphate kinase 1)
- NELFCD (negative elongation factor complex member C/D)
- PPP1R1A (protein phosphatase 1 regulatory inhibitor subunit 1A)
- IGFBP5 (insulin like growth factor binding protein 5)
- TIMM8B (translocase of inner mitochondrial membrane 8 homolog B)
- DDIT4 (DNA damage inducible transcript 4)
- SCD (stearoyl-CoA desaturase)
- FEN1 (flap structure-specific endonuclease 1)
- MCAM (melanoma cell adhesion molecule)
- CDC45 (cell division cycle 45)
- LDHB (lactate dehydrogenase B)
- ASPH (aspartate beta-hydroxylase)
- PNP (purine nucleoside phosphorylase)
- GUCY1A1 (guanylate cyclase 1 soluble subunit alpha 1)
- HK2 (hexokinase 2)
- LPL (lipoprotein lipase)
- PDLIM3 (PDZ and LIM domain 3)
- MRPL12 (mitochondrial ribosomal protein L12)
- AQP1 (aquaporin 1 (Colton blood group))
- MYH11 (myosin heavy chain 11)
- RFC2 (replication factor C subunit 2)
- G0S2 (G0/G1 switch 2)
- TRIP13 (thyroid hormone receptor interactor 13)
- YWHAE (tyrosine 3-monooxygenase/tryptophan 5-monooxygenase activation protein epsilon)
- PAICS (phosphoribosylaminoimidazole carboxylase and phosphoribosylaminoimidazolesuccinocarboxamide synthase)
- PTDSS1 (phosphatidylserine synthase 1)
- FASN (fatty acid synthase)
- TUBG1 (tubulin gamma 1)
- ENO1 (enolase 1)
- PLOD2 (procollagen-lysine,2-oxoglutarate 5-dioxygenase 2)
- UCHL3 (ubiquitin C-terminal hydrolase L3)
- BZW2 (basic leucine zipper and W2 domains 2)
- RFC5 (replication factor C subunit 5)
- KCNJ15 (potassium inwardly rectifying channel subfamily J member 15)
- C1QBP (complement C1q binding protein)
- GNAS (GNAS complex locus)
- MPHOSPH6 (M-phase phosphoprotein 6)
- NTRK2 (neurotrophic receptor tyrosine kinase 2)
- PPARG (peroxisome proliferator activated receptor gamma)
- NUP210 (nucleoporin 210)
- GSTM3 (glutathione S-transferase mu 3)
- LRRC59 (leucine rich repeat containing 59)
- CDC25A (cell division cycle 25A)
- CSE1L (chromosome segregation 1 like)
- MCM3 (minichromosome maintenance complex component 3)
- TYMS (thymidylate synthetase)
- GREM1 (gremlin 1, DAN family BMP antagonist)
- COL15A1 (collagen type XV alpha 1 chain)
- TCL1A (TCL1 family AKT coactivator A)
- TLCD3A (TLC domain containing 3A)
- CTSZ (cathepsin Z)
- KPNB1 (karyopherin subunit beta 1)
- CDC6 (cell division cycle 6)
- C3 (complement C3)
- CDK2AP1 (cyclin dependent kinase 2 associated protein 1)
- LIMCH1 (LIM and calponin homology domains 1)
- ATF5 (activating transcription factor 5)
- PLN (phospholamban)
- FABP4 (fatty acid binding protein 4)
- SRM (spermidine synthase)
- ICMT (isoprenylcysteine carboxyl methyltransferase)
- PGM1 (phosphoglucomutase 1)
- FABP5 (fatty acid binding protein 5)
- TUBB (tubulin beta class I)
- SKP2 (S-phase kinase associated protein 2)
- PDE10A (phosphodiesterase 10A)
- SFRP1 (secreted frizzled related protein 1)
- MYBL2 (MYB proto-oncogene like 2)
- CENPU (centromere protein U)
- MAOA (monoamine oxidase A)
- IGHD (immunoglobulin heavy constant delta)
